CPC016 HT29 6H-sb 218078-10.0
Homo sapiens, Enrichr library LINCS L1000 Chem Pert

Set type: genes differentially expressed after treatment with a drug or compound
Resource: https://clue.io/

Up-regulated or higher (28):
ACOX3, AGO2, ATN1, ATOSB, ATP2B2, CCND3, CDC14A, CDK16, GTF2H2B, IMPDH1, ITCH, ITFG2, ITM2B, KRT31, LHCGR, NR0B1, NR0B2, PGRMC1, PPP2R5D, PTPRC, RTN3, SHTN1, UBE3C, ZNF783, ZNF79,
ZNF83, ZNHIT3, ZNHIT6

Down-regulated or lower (47):
- KLHL21 (kelch like family member 21)
- CDH10 (cadherin 10)
- OARD1 (O-acyl-ADP-ribose deacylase 1)
- ASIC2 (acid sensing ion channel subunit 2)
- GATA3 (GATA binding protein 3)
- CTSE (cathepsin E)
- ADRA1A (adrenoceptor alpha 1A)
- APP (amyloid beta precursor protein)
- AOAH (acyloxyacyl hydrolase)
- HLF (HLF transcription factor, PAR bZIP family member)
- CLN5 (CLN5 lysosomal BMP synthase)
- BHLHE40 (basic helix-loop-helix family member e40)
- ALOX5AP (arachidonate 5-lipoxygenase activating protein)
- DAG1 (dystroglycan 1)
- ADAMTS7 (ADAM metallopeptidase with thrombospondin type 1 motif 7)
- CD80 (CD80 molecule)
- APLNR (apelin receptor)
- ACSBG1 (acyl-CoA synthetase bubblegum family member 1)
- AURKA (aurora kinase A)
- TP53BP1 (tumor protein p53 binding protein 1)
- HLTF (helicase like transcription factor)
- DYRK1B (dual specificity tyrosine phosphorylation regulated kinase 1B)
- IQGAP1 (IQ motif containing GTPase activating protein 1)
- HCG4B (HLA complex group 4B)
- MELK (maternal embryonic leucine zipper kinase)
- SKIC2 (SKI2 subunit of superkiller complex)
- BUB1 (BUB1 mitotic checkpoint serine/threonine kinase)
- FGF18 (fibroblast growth factor 18)
- SGF29 (SAGA complex associated factor 29)
- HOXB8 (homeobox B8)
- ADK (adenosine kinase)
- HNRNPH2 (heterogeneous nuclear ribonucleoprotein H2)
- GM2A (ganglioside GM2 activator)
- ANKRD12 (ankyrin repeat domain 12)
- ICAM3 (intercellular adhesion molecule 3)
- BMP7 (bone morphogenetic protein 7)
- PFKL (phosphofructokinase, liver type)
- PCM1 (pericentriolar material 1)
- ACOT7 (acyl-CoA thioesterase 7)
- HEMK1 (HemK methyltransferase 1, mitochondrial release factors N(5)-glutamine)
- PLCB3 (phospholipase C beta 3)
- CASKIN2 (CASK interacting protein 2)
- CD81 (CD81 molecule)
- ATP6V1D (ATPase H+ transporting V1 subunit D)
- AK2 (adenylate kinase 2)
- BABAM2 (BRISC and BRCA1 A complex member 2)
- AP3S2 (adaptor related protein complex 3 subunit sigma 2)
